# GSE93124 0 V 1 CRIZOTINIB HUMAN

Organism: Homo sapiens
Source: Enrichr library RummaGEO DrugPerturbations 2025
Set type: genes differentially expressed after treatment with a drug or compound
Resource: https://rummageo.com/

Up-regulated or higher (1301):
IRAK1, ENO2, RNASEK, LIPN, MXRA7, TPRG1L, LHFPL3, NCAPG, APBA3, PPP1R9B, AK1, ZIC5, CXXC4, DYNLRB2, DYRK3, MDGA1, KLHL5, FAM114A1, EPS8, KDSR, TACR1, PLD6, CREBRF, TACC2, CNTNAP3,
PRXL2A, SLCO2B1, IDH3B, F13A1, PLIN3, AGPAT5, COL13A1, EIF4EBP1, LPCAT1, ATXN7L1, AACS, CPNE7, LLGL2, NUDT4, KLF6, UNC13A, FIBCD1, CNTNAP1, PDCD11, HYKK, BSN, TSPAN8, CCDC71L, SFXN3, DDN,
VAT1, RAB22A, TSC22D3, MGAT4B, TCOF1, THSD1, LONP1, UROD, EGLN1, A2M, TENT5C, GALP, ZDHHC23, CSGALNACT1, DLL4, FUNDC2, TBC1D10C, GOLGA3, WNK2, HEXA, WASHC3, PEPD, COQ8A, RNASEH2A, FABP3,
SLC12A2, ZNFX1, ABCC6, PHF24, P2RX5, H2BC11, DDIT3, PIM3, TBCE, DPYSL2, PLA2G4C, SLC6A8, DMRTA1, FASN, DOK7, COL5A3, SUSD6, DOK2, KATNIP, C3, DEF8, CERS1, ALOXE3, DNTTIP1, ITPRID2,
MVD, CRTAC1, ZNF600, PLIN2, CASC3, FCGRT, MAN1A1, PLEKHB2, MCPH1, SUN3, H1-0, STOM, WFDC3, PITHD1, PMAIP1, MYC, FKBP1A, PEA15, AGMAT, CTC1, TFAP2C, DCBLD2, BAIAP2L2, STX4, GPR155,
RAB11FIP5, MED12, FMNL1, ABR, PAQR3, GCHFR, PRICKLE1, WBP2, ZNF114, GPANK1, TRIM15, ADCY6, REG3A, NSMF, MAP2K3, SFTPA2, FNIP1, RBM47, SLC22A3, PLK3, PTRH2, PDPR, LGI4, IGFBP3, ARMCX3,
ABCA3, ORAI3, GPR61, TERF2, DHCR24, ADGRG1, TRIM47, SMIM29, TNFRSF10A, SLC2A6, TCP11L2, CAV1, KCP, SLC9B2, CDC42BPG, PLEK, B3GAT3, SLC8B1, ATP6V1C1, TMEM147, TLNRD1, SLC39A13, IL16, CHD6, WNK4,
IFIT3, CNTFR, RAC2, UST, AAMP, TMEM214, EXOC3, TMC8, VASP, ZNF555, FNIP2, EPHA4, GNGT2, TRARG1, ANTKMT, WHRN, NHERF2, CCDC92B, ZBTB7A, ANXA1, MICOS10-NBL1, PLEKHA6, CSF2RA, SLC9A7, P3H3,
SBF1, PGAP6, YWHAH, CDCP1, MXD4, SLC35F2, SOWAHC, ZFX, SLC9A3, CTSB, H2BC21, PRMT2IP, RAB3IL1, C1orf105, HECTD3, PARP12, RASGEF1B, EIF4A3, PRR20E, TMEM86A, SPTBN2, SLC38A7, RGL2, NOTCH3, VSTM5,
LPCAT2, METRNL, CD59, CYB5B, MAPK13, VWA2, EGFL7, EEF1B2, ZFP36L2, NDRG1, TMC7, ATG9B, ZNF529, MYO6, PHYH, ZACN, BECN1, SOX8, FAU, TLR1, BACE2, TTPA, INPP1, C1QTNF1, BTG1,
KCNJ14, WDR45, KLF10, NETO2, DAGLB, NAPRT, SLC75A1, ZNF432, ANKRD18A, TNIP2, GOLGA7, TNS1, ARHGAP27, HMGCR, QDPR, GNAI1, MPZL3, ASAP2, STAMBPL1, RCOR3, ARAP1, ATG16L1, CDK7, HNRNPF, GPX4,
KRTAP19-1, RBP1, PLAAT3, USP36, RIOK3, SGK1, LRCH1, VMA22, INPP5K, UBAP2, SYPL2, SLC1A5, PCSK9, FBXO32, RNF227, LGALS3, POLR2F, GPRC5A, IER3, HHAT, QPCT, HCN2, OSBPL2, MXD1, UBXN10,
NR1D1, FERMT1, PLEKHA7, DNASE1L1, TEX10, MPZL2, ZC3H7B, STK10, PANK2, ISG20, FLT4, NRP1, TRABD2A, DHRS2, ZDHHC9, PRDX4, MIMS1, PLCXD1, CTAGE1, ARHGEF4, CILP2, REPS2, PPTC7, DUSP3, CYB5D1,
GLS2, TOR4A, CRIP2, SLC40A1, ESRRA, EEPD1, NPAS1, ABCC4, MFGE8, ZC3H11B, GRN, SBDS, SH3D19, PIWIL4, ITGA1, DNAAF9, SELENOK, RANBP10, MGLL, PPP1R18, BDH1, NIP7, TSPAN6, YKT6, RDH10,
IMPDH1, NUDT4B, MLKL, LAMB3, LTB, B4GALT4, SDCBP, ICOSLG, PTP4A3, HRNR, PHAF1, LMBR1, HNF1A, CLIC1, EHD2, TMEM163, USP48, CBARP, CIDEA, CPPED1, ARID5A, NAA30, VEGFA, ATP6V1F, PDE2A,
GPR20, STT3B, HSD11B2, MAOB, MGME1, SLU7, SCRT1, SQLE, EVPL, DENND1C, STXBP1, SLC38A1, SLC16A6, MSLN, PPP1R13L, EYA4, DMKN, TMC6, IL17B, RBM19, IQGAP2, PHKA1, CKB, GGH, CEBPZ,
FRMD4A, GMFG, HSD17B2, TRNP1, KLF5, HMGXB3, PKN3, STON2, PTP4A1, L1CAM, SRGAP2, ADGRE5, KDM5B, SCN5A, DAPK3, COL6A2, ARHGAP45, UBE2B, ACP5, VPS18, CCNG2, SPRYD3, ERBB3, KDM7A, LZTFL1,
AKAP1, CERT1, SNX9, SAT2, TMEM43, LPIN2, KLHL24, ZFYVE1, RTL5, NFKBIE, PIM2, NFKB2, CD44, GABARAPL1, NCR3LG1, CKS2, SCTR, AFAP1L1, PRDM1, ANKRD27, TNFAIP3, MSANTD3-TMEFF1, VGF, COLGALT2, RUMY1,
FTH1, CLTB, RETREG2, RSL24D1, MXI1, DBI, INSIG1, SQSTM1, SLCO4A1, C10orf62, MOSPD2, TOMM34, WFDC10B, STARD10, SLC30A7, PPOX, FERMT3, PBXIP1, H2AC25, USP53, MICB, ERC2, FAM174C, CCNDBP1, TLCD3A,
MPP4, TMEM192, MFSD1, SLC4A11, SIRT2, ABCC2, STK4, FAM53C, B4GALNT3, APLN, TOB1, JMY, CNKSR3, YBX3, SPATA13, NGFR, PLP2, DIO3, PRG2, RNF185, UBALD2, TBC1D4, SMPD1, SLC4A10, UBE2Q2,
DVL1, ETS1, CAPN1, ATP6V0A1, ZNF451, TRIM7, HLA-B, BRD1, GALE, DUOX2, UACA, SAP130, FRAT2, LPAR5, CFAP299, MOGAT1, MYLK, TMEM74B, TSC22D4, GNPDA1, PLK2, ZNF566, CAMLG, BBC3, TMEM231,
SMAGP, ARHGEF28, H2BC12, ZNF556, PSEN2, CTSD, RELT, SLC6A20, YIF1A, GCLC, RABAC1, FKBP15, CDC25B, RPS27A, CD163L1, NEK3, HOMER3, AKAP12, PLEC, EEF2K, CYP2C9, CNTNAP3B, BIRC2, NOL8, LGALSL,
PGF, TGFB1, UCN2, HRK, RPLP1, TOM1, VGLL4, HGS, APBB1, NMNAT2, ZNF516, NECAP2, SCYL1, ETF1, PTDSS2, GUK1, C6orf132, REXO2, MICALL1, LCN2, MFSD6, H4C15, SURF6, CRAMP1, KLHL30,
KIZ, DYRK1A, GFUS, EEF1A2, SERPINB2, CXorf49B, NAV3, HLA-A, TGIF1, ABHD14A, MTMR14, KLHDC8B, LAMP1, ARID3A, SPRY4, HECA, TRMT44, ECM1, ACOT4, CYSTM1, SERPINE1, AGAP3, PNPLA7, CLDN4, SLC47A1,
MOB2, CD68, SH2D5, SLC25A39, HUS1, KLC3, EFNA1, VCPIP1, TESK2, IGFBP6, USP11, GTPBP1, FTL, FOXS1, KLF4, LZTS2, KIFC3, GPBP1, ILDR2, PERM1, CLCN7, BMERB1, FBXL16, SH3BP5L, FAM13B,
DGCR6L, LYPLA2, ACE, ACHE, STUB1, ADCY8, PLEKHB1, XIAP, HEY1, SLC43A1, MOSPD1, HS1BP3, CDKN2A, ATP6V1B2, CD63, LRRC8A, WDR38, PIWIL1, TP53INP1, ZG16B, FAHD1, PHF2, SUGP2, CACNB1, EML6,
PCBD2, ITGA6, UTP25, AKAP10, CASTOR2, IGF2, MECR, DNAH3, CDYL2, TSPAN4, RAD50, RAB42, SDC4, PITPNM1, PIK3R1, MAP7D2, WNT7A, MFSD12, EPHX4, PTTG1IP, PCSK7, CSRNP1, PHLDA2, SIK3, SOX13,
CAMK2N1, CDH17, F2RL1, VCAN, KBTBD11, NANOS3, PELI2, B2M, SLC5A6, FLCN, ATP6V1C2, CHMP1B, PAX6, RENBP, CITED2, TRAPPC2L, PSD4, ATP13A2, MCL1, PDE8B, CMIP, PERP, LACC1, WNT9A, S100A11,
PNMA2, SNX8, GDF15, PLEKHM1, MEF2D, ADA, HMGCS1, RNMT, ATOX1, LMNA, RPL36A, WIPI2, CLSTN1, ELF4, NXPH3, ARSL, SLC25A34, ACSL1, ATP8B2, TIPE1, SHFL, NDUFA2, RELB, COL1A2, RGS14,
GLUL, SLC38A9, FAM91A1, AKAP8, IL6R, AP1S2, FOXO4, LRRC8E, TUBA1A, SNPH, PYGB, CCDC69, SLC35D2, KCNAB2, NPC1L1, GRK6, FAM186A, ATOSB, SPNS1, INTS10, DUSP10, SPIN4, SLC66A1, HELZ2, TAMALIN,
RASGRP3, CHMP2B, FGA, ARID4B, SACK1G, ALOX12, PHC2, YIPF3, NLRP9, NATD1, PNMA8C, COL6A1, ATP1B3, GULP1, KIAA0040, PLAT, PHETA1, EPG5, HDAC5, TMBIM6, SPRY2, AOC2, DNAJB2, SLC2A12, BHLHE40,
KCNJ9, SLC16A12, PLXNC1, CAMKK1, MYO1E, ABI3, IL32, PLCB3, CD70, CYP3A5, ZNHIT1, LSM4, ARHGEF40, JAG1, MAFF, ABCG2, ZNF622, PPRC1, ZNF394, SLC30A10, MAP1S, MMP2, CDA, CITED1, PRNP,
CAV2, S100A13, LRP10, ZNF574, BMP6, RAP1GAP2, GLOD4, ATP6AP1, KCNA2, TNNT1, ICAM1, KLHL21, LSR, UNC13D, DUSP15, BTG2, H2AC11, TBKBP1, SPANXA2, SCML2, HSD17B1, LPIN1, RAP1GAP, HAPLN3, S100A3,
ADRA2B, COQ10A, PIK3AP1, RAB29, IRS2, PFKFB2, RRAGC, OAS3, ZNF746, COL27A1, PNPLA2, VPS53, HNRNPH2, HSBP1L1, CALCOCO1, GRIA1, GLMP, SERPINE3, PIK3IP1, ARHGAP24, FAM222A, LDLR, CDKN2B, PABIR2, KDM3A,
MISP, TRIM10, ASPNAT, CTSS, MYCT1, ZNF777, FA2H, ARL4A, CYTH3, TXNIP, TBC1D9B, KIAA1671, CYLD, NPC1, MAFK, UBALD1, COBL, NOD2, SLC25A36, DUSP12, TTLL7, SLC46A3, RASSF3, JMJD1C, UQCC5,
PLEKHO2, LONRF3, SLC17A5, ARC, EMP1, NMD3, M6PR, NOMO1, BEX2, TP53, TRIM35, TOMM7, KLF11, IL2RG, ZNF841, KRT7, KMT2B, DENND2C, ATP6V0D1, CEP72, CTSH, SERPINE2, TTYH2, TRIM29, GLB1,
PPIP5K1, TM7SF2, ARSG, CLTA, FLNC, TWNK, SLC18B1, LARP6, WRAP53, ANKRD10, IFRD1, FXYD6-FXYD2, DERL3, GNPTG, SRC, TPT1, MBOAT7, PRDX5, GLRX, FAM81A, ABAT, STX3, SLC29A3, OPTN, AURKB,
CLIP2, TMEM156, ZNF8, ENPP6, TRIM11, FABP5, RNF114, ZSWIM4, FBXO27, SLC30A3, LRRC75B, EMP3, DKK1, TMEM225B, DOCK6, HID1, SH3RF1, COMMD3, KDM5C, NRARP, DCLK1, ACOX1, LRP12, PIK3R2, STING1,
FAM43A, CDIPT, ATP6V0E1, XIRP1, H2BC5, IL23A, TGM4, SOD2, ZCCHC3, ADGRE2, TP53INP2, SYNGR2, BACH2, LCE1F, S100A6, CROCC, MCOLN2, MMP3, MCF2L, OSBP2, PDCD5, STXBP5, PRSS41, MNT, RPS29,
NABP1, TOLLIP, RAB17, ADI1, ZNF316, PHLDB1, MVP, RANGAP1, AP5Z1, ACSL5, MEST, DGAT2, C1orf226, TNFSF9, RASGRP2, CECR2, UBL5, AXIN1, LAMC2, MYO15B, CNOT4, OGFR, SULF2, NANOS1, TNFRSF9,
TPPP, ROBO4, TRPV2, PKN1, ARRDC4, PXDN, BTBD19, CYB561A3, ARHGAP9, DHX37, SBNO2, COMMD3-BMI1, DYRK1B, RHBDF2, YPEL5, ASB2, CEP135, PDP2, FAM50A, LYZ, RNF145, ALLC, PLOD3, DHDDS, SDAD1,
RHOQ, MMP25, RRAGD, WDR74, BRD8, USF2, CYP51A1, RAB7A, ARL8B, ITPA, TIE1, SNX33, TMEM121B, SCML1, TNFRSF10B, IRF6, FOSL1, COLGALT1, TMEM120A, DDR1, BSDC1, MTURN, ABHD2, CLEC4A, FUOM,
TRANK1, HEXB, DDX39A, GRAMD4, ITGB4, ASL, ATG2A, TPP2, RBM48, SETD1B, ZXDB, SH2D4A, CTSA, ZSCAN10, FAM167A, TRAF3IP3, TSPAN5, CLUH, CFH, DPH1, ABCC5, PWWP3B, KIF19, SEMA3G, NOVA2,
KCNJ10, DKK4, MYH8, WDR81, IRF5, MTCH1, MCOLN3, FRMD8, SLC38A5, DPP3, MCTP1, NUDT14, PAEP, SYCE1, TRMU, SH3TC2, ELOVL6, SYT17, RNF167, DOCK9, ATG12, BHLHE41, TTC19, PARP14, UAP1L1,
GDA, H2BC26, SLC20A2, FNDC4, NFKB1, MCIDAS, GJB3, ACBD7, ANKRD33, SC5D, PHLDB3, SERAC1, SAP30BP, PORCN, TMEM150A, RNF44, SLC16A5, CST1, RIPOR1, ITGA2, H3C7, TMX4, FAM180A, B3GNT3, ZFP36L1,
MFSD11, ISL1, CSTB, DNAH17, ANXA5, FCER1G, CARMIL2, SYK, PPP1R15A, SLC17A7, WDR13, MAX, CPEB4, SUPT5H, FOSB, WASHC2C, RTN2, YPEL2, PDCD4, RPS12, USHBP1, EFNB3, TRIM16, KCNH2, RPS21,
SLC10A3, MARF1, TRIB1, H2BC4, ETV5, CD83, BAG1, ITM2C, ZSWIM6, AHNAK2, FLYWCH1, SH2D3A, SLC7A2, SIGLEC15, CTSL, PER1, IRF1, GRINA, CCDC198, ZNF554, SRPX2, GMIP, PPL, TAX1BP3, CLDN22,
HLA-C, HBP1, MAP1LC3B, TMEM37, SCUBE3, BCL2L11, FRMD5, BIRC7, IL1RAPL1, RMND5A, UPP1, SERTAD1, SGPP2, CFAP298, DIRAS2, POLRMT, ANXA4, TMBIM1, FDPS, KIF9, AKR1A1, INSR, MRPL41, ACVR1B, SOX9,
GALNT15, PPARD, PDIA2, DNM3, CYBA, PPY, PI4K2A, UPF1, WASHC2A, TUBA1C, KIAA0930, ORAI2, ZNF697, CAMSAP3, SYNJ2, TOX4, ZSWIM8, RHEBL1, SPHK1, PGPEP1, UBXN8, ARHGEF1, PCMTD2, PINK1, L3MBTL2,
KLF16, PAG1, PLCD3, RAB32, GALR2, NDUFA1, ATP6V1H, ZIC2, FCGR1A, MPL, ITPR3, HLA-E, GM2A, DOCK11, TM4SF19, NSDHL, BAIAP3, C12orf57, WDTC1, DUSP7, SDR16C5, ACD, ELOB, LY6D, CARD10,
RNF5, DUSP5, SYN1, PGM5, RGL3, SACK1H, TBC1D15, PHF23, CD9, PLEKHG5, PROX1, NR4A1, MAD1L1, POU2F2, RGCC, MCRIP1, RIN1, ZAP70, SOX11, ZFAND5, UBE2Z, PLXNB2, ZFYVE26, CNPY4, LRRC55,
KCTD5, APOC1, TMEM33, CLDN3, H2AC6, SLC35C1, ADAM15, BIRC3, DPP7, ARRDC2, LAMTOR3, BCL9L, PITPNC1, B3GALNT2, IER2, MYADM, RNF149, PMM2, BCAP31, APOE, GPAT3, FBXO10, ELF3, SELENOO, CABYR,
ATAD3B

Down-regulated or lower (1617):
AAAS, AARS2, AASS, ABCD3, ABHD12B, ABHD13, ABI2, ACAA2, ACACB, ACADSB, ACKR3, ACOT7, ACSL6, ACSS1, ACTL6A, ADAM19, ADAM9, ADAMTS15, ADAMTS19, ADAMTS8, ADD1, ADD3, ADGRG2, ADGRL1, ADH5,
ADM, ADM2, ADNP, ADORA1, ADRA1B, ADRM1, AFAP1L2, AFF2, AGBL5, AHSA1, AIFM2, AJUBA, AK2, AKT1, ALDH1A3, ALDH1B1, ALDH2, ALDH3A2, ALDH5A1, ALG6, ALKBH8, ALPK2, ALPL, ALPP, ALYREF,
AMOTL2, ANAPC15, ANAPC16, ANAPC7, ANKMY2, ANKRD1, ANP32A, ANP32B, ANTXR1, ANXA11, ANXA2, AOPEP, AP3B1, AP5M1, APBB2, APCDD1, APEX1, APIP, APLNR, APLP2, APOBEC3C, APOBEC3F, APOBEC3G, APOL2, APOOL,
APP, APPL2, ARFGAP3, ARFIP2, ARHGEF3, ARHGEF33, ARID5B, ARL15, ARL2, ARL3, ARL4C, ARL6IP5, ARL6IP6, ARMC8, ARPC1A, ASB8, ASCC2, ASF1A, ASF1B, ASNS, ASPH, ATAD2, ATAD2B, ATF4, ATF7IP2,
ATP11C, ATP5F1A, ATP5F1B, ATP5F1C, ATP5MC1, ATP5MC2, ATP5MC3, ATP5MG, ATP5PB, ATP6V0E2, ATP6V1E2, ATRAID, ATXN10, ATXN3, ATXN7L3B, AURKA, AUTS2, AXIN2, B3GALT6, BAMBI, BBIP1, BBS2, BCAT2, BCCIP, BCKDHB,
BCL2L1, BCL2L15, BCL9, BDNF, BEX3, BGN, BICD1, BIN1, BIN3, BLMH, BLVRA, BMAL1, BMAL2, BMP4, BMP7, BOC, BOD1, BPGM, BRD7, BST2, BTBD2, BTG4, BUD31, BZW1, C11orf58,
C18orf63, C1GALT1C1, C1orf116, C1orf198, C1QBP, C2CD3, C5orf15, C5orf24, C6orf120, C6orf58, C8orf58, CA12, CA9, CAB39L, CABLES2, CACYBP, CADM1, CADM4, CALD1, CALM1, CALR, CALU, CAMK2G, CAPNS1, CAPZB,
CASP2, CASP9, CASS4, CBR1, CBR4, CBX1, CCAR1, CCDC3, CCDC34, CCDC59, CCDC80, CCDC86, CCDC97, CCL2, CCL22, CCN2, CCNB2, CCND3, CCNE2, CCNI, CCNK, CCR3, CCT2, CCT3, CCT4,
CCT5, CCT6A, CCT7, CD4, CD46, CD48, CD99, CD99L2, CDC20, CDC23, CDC27, CDC40, CDC42EP3, CDC6, CDC7, CDH11, CDH15, CDK15, CDK2, CDK2AP1, CDK8, CDKN3, CDPF1, CDX2, CEACAM21,
CEBPD, CEBPZOS, CEMIP, CEMIP2, CENPK, CENPM, CENPO, CEP20, CEP70, CEP78, CERK, CERS3, CGGBP1, CGN, CHAF1B, CHCHD3, CHEK2, CHI3L1, CHMP6, CHRAC1, CHST14, CHST15, CHURC1-FNTB, CIBAR1, CIPC,
CKAP4, CKS1B, CLEC16A, CLPTM1L, CLU, CMAS, CMKLR2, CNDP1, CNDP2, CNN2, CNOT11, CNOT7, COG2, COL18A1, COL1A1, COL5A1, COL9A3, COMMD2, COMMD9, COPB1, COPB2, COPG2, COPS3, COPS6, COQ7,
COQ8B, COQ9, CORIN, CORO1C, COTL1, COX11, COX15, COX20, CPAP, CPB2, CPLX2, CPOX, CPSF2, CPT2, CRABP2, CREB1, CREB3L2, CRIM1, CRLS1, CRTAP, CRYAB, CS, CSE1L, CSRP1, CSTF2,
CSTF2T, CSTPP1, CTBP2, CTDSPL, CTNNA1, CTNNAL1, CTNNB1, CTNNBL1, CTPS2, CTR9, CTSZ, CUEDC1, CUL2, CUL3, CUL4B, CWC15, CWC22, CWC27, CX3CL1, CXCL14, CXCR4, CYB5A, CYB5D2, CYS1, D2HGDH,
DAAM2, DAB2, DAG1, DARS2, DBN1, DCAF13, DCAF6, DCLRE1A, DCLRE1B, DCP2, DCPH1, DCPS, DCTN2, DDB2, DDHD2, DDIAS, DDIT4, DEPDC1B, DES, DFFA, DHODH, DHX35, DHX57, DIABLO, DIAPH3,
DIXDC1, DKC1, DLG1, DLGAP5, DMAC2, DMAC2L, DMTN, DNAAF4, DNAJA1, DNAJB6, DNAJC19, DNAJC7, DNAJC8, DNMT1, DNPEP, DOLPP1, DPCD, DPH5, DPYSL5, DR1, DSN1, DTL, DTX4, DUT, DYNC1I2,
DYNLL1, DYNLL2, DYNLRB1, DYNLT1, DZIP3, E2F8, EARS2, ECHS1, ECI2, ECSCR, EDARADD, EDEM2, EDN3, EEF1E1, EEF1G, EFHD1, EFHD2, EFNA4, EFR3B, EGFLAM, EGR3, EHHADH, EHMT2, EID1, EIF2A,
EIF2AK1, EIF2B3, EIF2S2, EIF3E, EIF3F, EIF3I, EIF3M, EIF4A1, EIF4G2, EIF4H, EIF5, ELAC2, ELAVL1, ELP6, EME1, EMP2, EMX2, ENC1, ENDOD1, ENO1, ENTPD4, ENTPD7, ENTREP2, EPB41L2, ERBB2,
ERH, ERI1, ERI2, ERO1B, ERP44, ERRFI1, ESD, ETAA1, ETFA, ETFRF1, ETV3, ETV4, ETV6, EXD2, EXO1, EXOC2, EXOSC10, EXT1, EXT2, EYA3, EZR, FAABTP, FAF1, FAH, FAM111B,
FAM114A2, FAM120AOS, FAM131B, FAM168A, FAM171A1, FAM171B, FAM216B, FAM217B, FAM241B, FANCM, FARP1, FARSB, FBXO22, FBXW4, FERMT2, FERRY3, FEZ2, FGF19, FGFRL1, FHL2, FILIP1L, FKBP14, FKBP3, FKBP5, FKBP7,
FKBP9, FMNL3, FMOD, FNBP1L, FOLR2, FOS, FOSL2, FOXF2, FOXJ2, FOXN3, FOXQ1, FRMD4B, FRMD6, FRY, FSTL4, FTO, FTSJ3, FUBP1, FUNDC1, FUS, FXR1, FZD2, FZD7, GABPB1, GABRA3,
GALNT2, GANAB, GAPDH, GARS1, GAS6, GATB, GATD3, GCAT, GCLM, GCSH, GDF11, GEMIN6, GGACT, GGCX, GINS1, GINS2, GINS4, GJD3, GLB1L, GLCCI1, GLCE, GLI2, GMPS, GNAL, GNAS,
GNB1, GNG2, GNPAT, GNPDA1, GOT2, GPALPP1, GPATCH11, GPATCH4, GPC1, GPC4, GPS1, GPSM2, GPT2, GPX8, GRK3, GRSF1, GSR, GSTZ1, GTF2A2, GTF2F2, GTF2I, GTF3C3, GXYLT2, GYG2, GYS1,
H2AZ2, H3C7, HACD2, HAT1, HAVCR2, HAX1, HCCS, HDAC1, HDDC2, HDLBP, HEG1, HELLS, HIBCH, HIF1A, HIRIP3, HMBS, HMGA2, HMGB1, HMGB2, HMGB3, HMGN1, HMGN2, HMGN4, HMGXB4, HNRNPA1,
HNRNPA2B1, HNRNPA3, HNRNPC, HNRNPD, HNRNPH3, HNRNPK, HNRNPLL, HNRNPM, HNRNPR, HNRNPU, HNRNPUL1, HOMER2, HOXA1, HOXA10, HOXA3, HOXA9, HOXB7, HOXC10, HOXC6, HOXC8, HPRT1, HSD17B4, HSD3B1, HSDL2, HSP90AA1,
HSP90AB1, HSP90B1, HSPA13, HSPA1B, HSPA5, HSPA8, HSPA9, HSPD1, HSPE1, HTATSF1, HUNK, HYAL2, HYOU1, IARS2, ID2, IDH1, IDH3A, IER5, IFFO2, IFITM3, IFT172, IFT22, IFT52, IFT70B, IFT81,
IFTAP, IGFBP2, IGFBP5, IGFBP7, IGFL2, ILF2, IMMT, IMPA2, IMPDH2, INAVA, INPP5F, INSYN2B, INTS12, INTS13, INTS2, INTS4, INTS8, INVS, IPO5, IPO9, IQCJ-SCHIP1, IQSEC3, IRAG1, IRAK4, IRS1,
ISM1, ISOC1, ITGB1, ITM2B, JADE1, JDP2, JPH2, JPT1, JPT2, KANSL1, KARS1, KATNAL1, KAZALD1, KBTBD7, KCMF1, KCNG1, KCNJ5, KCNJ8, KCNMA1, KCTD9, KDM4A, KHDRBS1, KIAA1217, KIF20B, KIF23,
KIF26B, KIRREL1, KLHDC10, KLHDC7A, KLHL12, KLHL42, KMT2E, KNOP1, KNSTRN, KPNA2, KPNB1, KRCC1, KREMEN1, KRR1, KRT18, KRT19, KRT23, KRT5, KRT6A, KRT71, KRT8, KRT81, KRT83, LAMB1, LASP1,
LDHA, LDHB, LDHD, LDLR, LEMD2, LEPROT, LFNG, LGALS3BP, LGALS8, LGR6, LHX4, LIMK1, LIN28A, LIX1, LMAN2L, LMNB1, LMNB2, LOC102724023, LOC112694756, LOXL2, LOXL4, LRIG1, LRIG3, LRP11, LRP12,
LRP2, LRPPRC, LRRC40, LRRC42, LRRC75A, LRRN4, LTBP1, LTBP3, LTV1, LYAR, LYPD6, LYRM2, LZTS1, MAD2L2, MAGEB10, MALT1, MAMDC2, MAML2, MAN1A2, MANF, MAP3K4, MAP3K7, MAP4K5, MAPK1IP1L, MAPKAP1,
MAPT, MARK3, MARK4, MARS1, MATN2, MATR3, MBD5, MBOAT2, MCM10, MCM3, MCM4, MCM5, MCM6, MCM7, MCMBP, MCTS1, MCU, MDH2, MECP2, MED11, MED16, MED27, MELK, METTL18, METTL9,
MFN1, MINDY1, MIS18A, MLH1, MLLT11, MLLT3, MMAA, MMRN2, MMUT, MND1, MOB4, MORF4L1, MPG, MPLKIP, MPP3, MPP7, MPZ, MRGBP, MRPL1, MRPL11, MRPL16, MRPL24, MRPL3, MRPL30, MRPL37,
MRPL39, MRPL40, MRPL44, MRPL57, MRPL9, MRPS16, MRPS18A, MRPS22, MRPS27, MRPS31, MRPS35, MRPS6, MRPS7, MRPS9, MRS2, MSH6, MSRB1, MSX1, MSX2, MT1E, MT1X, MT2A, MTA3, MTBP, MTERF3,
MTHFD1, MTHFD2, MTIF3, MTM1, MTMR2, MTPN, MTSS1, MTX2, MUC13, MYBL2, MYBPH, MYCBP2, MYD88, MYL12B, MYL6, MYL9, MYO1D, MYO1E, MYOM3, MYOT, NAA38, NABP2, NACA, NANOS2, NAP1L1,
NAPG, NASP, NAT10, NCALD, NCAPD3, NCAPG2, NCAPH, NCEH1, NCK1, NCK2, NCS1, NDRG3, NDUFA12, NDUFA6, NDUFB3, NDUFB4, NDUFS4, NDUFV2, NEBL, NECTIN1, NECTIN2, NEDD9, NEK6, NELL2, NFE2,
NFE2L2, NFE2L3, NFIX, NFS1, NFU1, NFYA, NFYB, NHERF1, NHS, NIBAN1, NIPSNAP1, NIPSNAP3A, NKD1, NKIRAS2, NLK, NLN, NLRP11, NLRP2B, NME4, NMT1, NMT2, NOC3L, NONO, NOTCH2NLB, NOTUM,
NPHP1, NPM1, NPM3, NPPC, NPTX2, NQO1, NR2F1, NRBP1, NRDC, NREP, NRF1, NRM, NRP2, NSA2, NSMCE1, NSUN2, NT5E, NTM, NTN1, NUAK1, NUB1, NUBPL, NUCB2, NUDCD1, NUDT12,
NUDT16, NUDT16L1, NUDT9, NUF2, NUMB, NUP107, NUP210, NUP37, NUP54, NUP88, NUP93, NXN, OAT, OLA1, OLFML3, OMA1, OPN3, OR10J1, OSGEPL1, OTULINL, OXCT1, OXR1, PABPC1, PAICS, PAK4,
PALLD, PALS1, PARD3, PARK7, PARP1, PARP2, PARVA, PATL1, PAWR, PBK, PCBD1, PCCA, PCDHB16, PCIF1, PCNA, PDCL3, PDE8A, PDE9A, PDGFA, PDGFRB, PDHA1, PDHX, PDIA3, PDIA4, PDIA6,
PDLIM1, PDLIM2, PDPN, PDSS1, PDSS2, PECR, PEF1, PEX13, PEX3, PFKM, PFN2, PGAM4, PGK1, PHF14, PHGDH, PHKB, PHLDB2, PHLPP1, PIAS1, PIGA, PIGK, PIGO, PIGS, PIGU, PIMREG,
PINX1, PIP5K1A, PIP5K1B, PIR, PITX1, PJA1, PKM, PKP2, PKP4, PLAA, PLAGL2, PLEKHA2, PLEKHA8, PLOD1, PLPP6, PMEPA1, PNO1, PNPLA1, PNPT1, PNRC2, PODXL, POFUT1, POGLUT3, POGZ, POLD3,
POLDIP2, POLE2, POLG2, POLR1A, POLR1E, POLR3B, POT1, POTEF, POU3F3, PPA1, PPIA, PPIB, PPIC, PPIG, PPIL3, PPM1G, PPM1H, PPME1, PPP1CC, PPP1R14C, PPP2R1B, PPP2R5A, PPP2R5C, PPP3CA, PPP5C,
PPWD1, PRC1, PRCP, PRDX1, PRDX3, PRDX5, PRIM1, PRIM2, PRKCA, PRKCE, PRMT1, PRMT5, PRMT6, PROK1, PRPF38A, PRPS1L1, PRRC1, PRSS23, PRUNE1, PSAT1, PSIP1, PSMA1, PSMA2, PSMA3, PSMA4,
PSMA6, PSMA7, PSMB1, PSMB2, PSMB3, PSMB5, PSMB6, PSMB7, PSMC1, PSMC2, PSMC3, PSMC4, PSMC5, PSMC6, PSMD1, PSMD10, PSMD11, PSMD13, PSMD14, PSMD3, PSMD4, PSMD6, PSMD7, PSME3IP1, PSRC1,
PTBP3, PTCH1, PTGR1, PTK2B, PTMA, PTPMT1, PTPN1, PTPN2, PTPN21, PTPN9, PTPRK, PTPRN2, PTPRU, PXMP2, PYGL, QRSL1, R3HCC1, R3HDM1, RAB1A, RAB20, RAB28, RAB30, RAB31, RAB33B, RAB8A,
RAB8B, RABL3, RAD21, RAN, RANBP1, RANBP3, RAP2B, RARG, RASL10B, RASSF7, RAVER2, RBBP4, RBFOX2, RBIS, RBM12, RBM15B, RBMX, RBMX2, RCAN2, RCC1, RCN1, RDX, REEP5, RFFL, RFT1,
RGS9BP, RHOB, RHOJ, RHOU, RIMKLA, RMDN1, RMI1, RMI2, RNASE1, RNASE7, RNASEH2A, RNASEL, RNF141, RNF144A, RNF26, RNF40, RNF41, RNFT1, RORA, RPE, RPL10A, RPL11, RPL15, RPL17-C18orf32, RPL23,
RPL26L1, RPL32, RPL41, RPL5, RPL6, RPL7A, RPL8, RPN2, RPS10-NUDT3, RPS15A, RPS2, RPS3, RPSA, RPUSD3, RRBP1, RRM1, RRM2, RRM2B, RRP7A, RTBDN, RTCB, RTRAF, RUBCNL, RUNX3, RUVBL1,
S100A10, S100A4, SAAL1, SACK1D, SAMD4A, SANBR, SART3, SCARA3, SCARB2, SCD5, SCNN1A, SCOC, SCRN3, SCYL2, SDC1, SDHAF3, SDHB, SDHD, SEC11A, SEC22A, SEC22B, SECISBP2, SEM1, SEMA5A, SENP1,
SEPHS1, SEPTIN11, SEPTIN6, SEPTIN7, SEPTIN9, SERBP1, SERINC2, SERPINH1, SERTAD4, SETD3, SF1, SF3A3, SF3B3, SFPQ, SFRP5, SGO2, SH3BP4, SH3GL2, SH3PXD2A, SH3PXD2B, SH3RF2, SHC1, SHMT2, SHOC2, SHPK,
SHROOM2, SIAE, SIKE1, SIPA1L1, SIPA1L2, SKA2, SKA3, SKAP2, SKIDA1, SLAIN2, SLC16A1, SLC16A2, SLC19A1, SLC1A3, SLC1A4, SLC25A12, SLC25A15, SLC25A2, SLC25A24, SLC25A3, SLC27A2, SLC2A1, SLC2A10, SLC2A3, SLC30A9,
SLC35F5, SLC38A12, SLC39A6, SLC3A2, SLC43A3, SLC46A1, SLC48A1, SLC6A4, SLC6A6, SLC6A9, SLC7A11, SLC7A5, SLC7A6, SLC7A7, SLC7A8, SLIT3, SMAD3, SMARCB1, SMARCD1, SMARCE1, SMC4, SMG7, SMG9, SMIM8, SMPDL3B,
SMYD2, SNAP47, SNCG, SNF8, SNRNP40, SNRPD2, SNRPD3, SNTA1, SNTB1, SNW1, SNX17, SOBP, SOCS5, SOD1, SORCS1, SORD, SOX4, SPARC, SPATS2, SPATS2L, SPC24, SPDL1, SPIDR, SPINDOC, SPMIP4,
SPNS1, SPTLC2, SPX, SRI, SRP68, SRP72, SRP9, SRPK2, SRPRA, SRSF1, SRSF3, SRSF4, SSR2, SSRP1, ST14, ST6GALNAC3, STAMBP, STARD8, STAU1, STAU2, STC1, STIM1, STIMATE, STIP1, STK17A,
STK32B, STMN1, STMP1, STT3A, STXBP4, SUCLG1, SUCLG2, SULT1A1, SUMO1, SUMO2, SUOX, SUPT16H, SUPT20H, SUSD4, SUV39H1, SWI5, SYNM, SYNRG, SYT12, SYTL2, SYTL3, TAF15, TAF1A, TAF9, TAF9B,
TAGLN, TALDO1, TANGO6, TANK, TARDBP, TATDN1, TBC1D1, TBC1D22A, TBC1D2B, TBL1X, TCAF1, TCEA3, TCERG1, TCF19, TCF7, TCF7L1, TCP1, TCTN3, TDG, TEAD2, TEAD4, TEF, TENM2, TERF1, TFB1M,
TFG, TGFBI, TGFBR3, TGM2, THAP12, THBS1, THOC1, THRA, TIAM1, TIMM8B, TIMMDC1, TINAGL1, TINF2, TIPIN, TIPRL, TK1, TKT, TM2D2, TM7SF3, TM9SF4, TMCC1, TMCC2, TMED10, TMEM101, TMEM106C,
TMEM135, TMEM139, TMEM14A, TMEM169, TMEM178B, TMEM218, TMEM39A, TMEM39B, TMEM79, TMPO, TMTC1, TNFRSF10D, TNFRSF19, TNFRSF1A, TNFRSF1B, TNNI3, TNNT2, TNS3, TNS4, TOGARAM2, TOM1L1, TOM1L2, TOP2B, TOPBP1, TP53RK,
TP73, TPD52L1, TPI1, TPM1, TPM3, TPX2, TRAM2, TRAP1, TRDMT1, TREX1, TRIB2, TRIL, TRIM14, TRIM21, TRIM44, TRIM5, TRIM51, TRMT10A, TRMT1L, TSEN15, TSLIG3B, TSPAN14, TSPAN3, TSPAN9, TTC13,
TTC23, TTC4, TTC7A, TTF2, TTI1, TUBA1B, TUBB, TUBB2B, TUBB6, TUBG1, TUBGCP2, TWSG1, TXN2, TXNL1, TYMS, TYW3, U2AF1, U2SURP, UBA2, UBA3, UBAC1, UBE2L3, UBE2T, UBE2V1, UBE2V2,
UBQLN1, UBR3, UBR7, UBTD2, UBXN2B, UBXN4, UCHL5, UCK2, UCP2, UGP2, UGT1A3, UGT8, UHRF1, UNC5B, UNG, UQCR10, UQCRC2, UQCRFS1, USP1, USP27X, USP30, USP39, USP49, USP5, USP6NL,
USP7, UTP14A, UXT, VAMP8, VANGL1, VASH1, VCF1, VCP, VDAC3, VEZF1, VEZT, VIM, VKORC1L1, VPS29, VPS45, VPS54, VRK1, VTA1, VTN, WARS1, WARS2, WBP11, WBP4, WDHD1, WDR41,
WDR75, WDR76, WDR77, WFS1, WIPF2, WLS, WNT5A, WNT6, WRNIP1, WTAP, WTIP, WWC2, XPA, XPO1, XRCC4, XRCC5, XRCC6, XRN2, XTBD1, XXYLT1, YARS1, YWHAQ, ZBED3, ZBTB12, ZBTB14,
ZBTB26, ZC3H14, ZCCHC2, ZCCHC24, ZCCHC4, ZCCHC9, ZCRB1, ZDHHC14, ZFP91, ZHX3, ZMAT5, ZMPSTE24, ZNF107, ZNF117, ZNF138, ZNF175, ZNF185, ZNF217, ZNF22, ZNF235, ZNF266, ZNF346, ZNF385A, ZNF385C, ZNF395,
ZNF446, ZNF45, ZNF473, ZNF488, ZNF511, ZNF512, ZNF608, ZNF689, ZNF714, ZNF772, ZNF83, ZNF831, ZNRF3, ZRANB3, ZSCAN5A, ZWINT, ZYX

Study: GSE93124
